# CPC006 CORL23 6H-trichostatin a-10.0

Organism: Homo sapiens
Source: Enrichr library LINCS L1000 Chem Pert
Set type: genes differentially expressed after treatment with a drug or compound
Resource: https://clue.io/

Up-regulated or higher (118):
- BID (BH3 interacting domain death agonist)
- CDC20 (cell division cycle 20)
- GUK1 (guanylate kinase 1)
- PACSIN3 (protein kinase C and casein kinase substrate in neurons 3)
- ACTB (actin beta)
- HSP90AA1 (heat shock protein 90 alpha family class A member 1)
- NRG1 (neuregulin 1)
- CLU (clusterin)
- GHR (growth hormone receptor)
- NPM1 (nucleophosmin 1)
- COCH (cochlin)
- C2CD2L (C2CD2 like)
- ATAD2 (ATPase family AAA domain containing 2)
- USP22 (ubiquitin specific peptidase 22)
- ARL4C (ARF like GTPase 4C)
- PDIA6 (protein disulfide isomerase family A member 6)
- CDKN2A (cyclin dependent kinase inhibitor 2A)
- STK10 (serine/threonine kinase 10)
- BAX (BCL2 associated X, apoptosis regulator)
- AAK1 (AP2 associated kinase 1)
- CEACAM3 (CEA cell adhesion molecule 3)
- BCL7B (BAF chromatin remodeling complex subunit BCL7B)
- ELK1 (ETS transcription factor ELK1)
- BICC1 (BicC family RNA binding protein 1)
- SPINK2 (serine peptidase inhibitor Kazal type 2)
- DHRS12 (dehydrogenase/reductase 12)
- CCDC59 (coiled-coil domain containing 59)
- DKK3 (dickkopf Wnt signaling pathway inhibitor 3)
- PAGR1 (PAXIP1 associated glutamate rich protein 1)
- IGFBP2 (insulin like growth factor binding protein 2)
- DMTN (dematin actin binding protein)
- PRCP (prolylcarboxypeptidase)
- C11orf71 (chromosome 11 open reading frame 71)
- CCND2 (cyclin D2)
- LAMA3 (laminin subunit alpha 3)
- HERC6 (HECT and RLD domain containing E3 ubiquitin protein ligase family member 6)
- RAB3GAP2 (RAB3 GTPase activating non-catalytic protein subunit 2)
- GOLGA2 (golgin A2)
- GNAI3 (G protein subunit alpha i3)
- CCDC144A (coiled-coil domain containing 144A)
- ALOX5AP (arachidonate 5-lipoxygenase activating protein)
- CORO1A (coronin 1A)
- CACNA1I (calcium voltage-gated channel subunit alpha1 I)
- TEDC2 (tubulin epsilon and delta complex 2)
- ASGR2 (asialoglycoprotein receptor 2)
- MIA2 (MIA SH3 domain ER export factor 2)
- ALDH6A1 (aldehyde dehydrogenase 6 family member A1)
- CALM1 (calmodulin 1)
- RETREG2 (reticulophagy regulator family member 2)
- MCOLN1 (mucolipin TRP cation channel 1)
- ABR (ABR activator of RhoGEF and GTPase)
- GNA11 (G protein subunit alpha 11)
- FXYD5 (FXYD domain containing ion transport regulator 5)
- CBFB (core-binding factor subunit beta)
- CEP68 (centrosomal protein 68)
- KCNK7 (potassium two pore domain channel subfamily K member 7)
- AKAP10 (A-kinase anchoring protein 10)
- COPS8 (COP9 signalosome subunit 8)
- PLS1 (plastin 1)
- DICER1 (dicer 1, ribonuclease III)
- GADD45A (growth arrest and DNA damage inducible alpha)
- DR1 (down-regulator of transcription 1)
- FZD9 (frizzled class receptor 9)
- DNAH3 (dynein axonemal heavy chain 3)
- HBS1L (HBS1 like translational GTPase)
- ATP6V0A2 (ATPase H+ transporting V0 subunit a2)
- ITIH3 (inter-alpha-trypsin inhibitor heavy chain 3)
- PPIG (peptidylprolyl isomerase G)
- CBLL1 (Cbl proto-oncogene like 1)
- GTF2E2 (general transcription factor IIE subunit 2)
- EXOC7 (exocyst complex component 7)
- CD4 (CD4 molecule)
- ABRAXAS2 (abraxas 2, BRISC complex subunit)
- FBXO24 (F-box protein 24)
- DAPK1 (death associated protein kinase 1)
- EDA2R (ectodysplasin A2 receptor)
- BMP15 (bone morphogenetic protein 15)
- TJP1 (tight junction protein 1)
- TAF7L (TATA-box binding protein associated factor 7 like)
- CREM (cAMP responsive element modulator)
- ICAM3 (intercellular adhesion molecule 3)
- DDR1 (discoidin domain receptor tyrosine kinase 1)
- CCNA1 (cyclin A1)
- CPNE3 (copine 3)
- CTNNA1 (catenin alpha 1)
- ALAS1 (5'-aminolevulinate synthase 1)
- ISOC1 (isochorismatase domain containing 1)
- GTF2H3 (general transcription factor IIH subunit 3)
- ANXA11 (annexin A11)
- ZNF586 (zinc finger protein 586)
- CCNA2 (cyclin A2)
- MAP3K4 (mitogen-activated protein kinase kinase kinase 4)
- COX5A (cytochrome c oxidase subunit 5A)
- C10orf95 (chromosome 10 open reading frame 95)
- TNFRSF4 (TNF receptor superfamily member 4)
- PPP2R3C (protein phosphatase 2 regulatory subunit B''gamma)
- OLFML2B (olfactomedin like 2B)
- SLC17A7 (solute carrier family 17 member 7)
- APOE (apolipoprotein E)
- CREG1 (cellular repressor of E1A stimulated genes 1)
- ENSA (endosulfine alpha)
- PLCB3 (phospholipase C beta 3)
- GOLGA1 (golgin A1)
- ATP5MJ (ATP synthase membrane subunit j)
- CMPK1 (cytidine/uridine monophosphate kinase 1)
- DDX52 (DExD-box helicase 52)
- LIMCH1 (LIM and calponin homology domains 1)
- PROS1 (protein S)
- IGFBP1 (insulin like growth factor binding protein 1)
- EDEM3 (ER degradation enhancing alpha-mannosidase like protein 3)
- PLXNA1 (plexin A1)
- CA5BP1 (carbonic anhydrase 5B pseudogene 1)
- PTK2B (protein tyrosine kinase 2 beta)
- WASHC3 (WASH complex subunit 3)
- KIT (KIT proto-oncogene, receptor tyrosine kinase)
- C6orf120 (chromosome 6 open reading frame 120)
- BNIP3 (BCL2 interacting protein 3)
- HLA-C (major histocompatibility complex, class I, C)

Down-regulated or lower (106):
- AASS (aminoadipate-semialdehyde synthase)
- ACSBG1 (acyl-CoA synthetase bubblegum family member 1)
- ADAMTS8 (ADAM metallopeptidase with thrombospondin type 1 motif 8)
- ADH5 (alcohol dehydrogenase 5 (class III), chi polypeptide)
- ADM (adrenomedullin)
- ADSL (adenylosuccinate lyase)
- AHNAK (AHNAK nucleoprotein)
- AKTIP (AKT interacting protein)
- ALX3 (ALX homeobox 3)
- AMACR (alpha-methylacyl-CoA racemase)
- AP1M2 (adaptor related protein complex 1 subunit mu 2)
- ARPC2 (actin related protein 2/3 complex subunit 2)
- ATG9A (autophagy related 9A)
- ATP6V0C (ATPase H+ transporting V0 subunit c)
- ATP6V0E1 (ATPase H+ transporting V0 subunit e1)
- B3GALT1 (beta-1,3-galactosyltransferase 1)
- BAHCC1 (BAH domain and coiled-coil containing 1)
- BBS4 (Bardet-Biedl syndrome 4)
- BHLHE40 (basic helix-loop-helix family member e40)
- BICD2 (BICD cargo adaptor 2)
- BRD3OS (BRD3 opposite strand)
- BTBD8 (BTB domain containing 8)
- C11ORF48
- CAD (carbamoyl-phosphate synthetase 2, aspartate transcarbamylase, and dihydroorotase)
- CAPZA2 (capping actin protein of muscle Z-line subunit alpha 2)
- CARMIL1 (capping protein regulator and myosin 1 linker 1)
- CCHCR1 (coiled-coil alpha-helical rod protein 1)
- CCL5 (C-C motif chemokine ligand 5)
- CD86 (CD86 molecule)
- CDHR1 (cadherin related family member 1)
- CDKN1C (cyclin dependent kinase inhibitor 1C)
- CDX1 (caudal type homeobox 1)
- CLDN7 (claudin 7)
- CTRB2 (chymotrypsinogen B2)
- DMAC2L (distal membrane arm assembly component 2 like)
- DNAH17 (dynein axonemal heavy chain 17)
- DNAI2 (dynein axonemal intermediate chain 2)
- DNASE1L1 (deoxyribonuclease 1 like 1)
- DNMT1 (DNA methyltransferase 1)
- DPH5 (diphthamide biosynthesis 5)
- DPYSL4 (dihydropyrimidinase like 4)
- DRAP1 (DR1 associated protein 1)
- EFHD1 (EF-hand domain family member D1)
- EIF4A1 (eukaryotic translation initiation factor 4A1)
- ERLIN1 (ER lipid raft associated 1)
- ESR1 (estrogen receptor 1)
- EXOSC4 (exosome component 4)
- FAM149B1 (family with sequence similarity 149 member B1)
- FDFT1 (farnesyl-diphosphate farnesyltransferase 1)
- GAS2 (growth arrest specific 2)
- GNAT1 (G protein subunit alpha transducin 1)
- GPATCH1 (G-patch domain containing 1)
- GPR137 (G protein-coupled receptor 137)
- HFE (homeostatic iron regulator)
- HIP1R (huntingtin interacting protein 1 related)
- HOXA11 (homeobox A11)
- IFNA2 (interferon alpha 2)
- KATNA1 (katanin catalytic subunit A1)
- KCNA6 (potassium voltage-gated channel subfamily A member 6)
- KCND3 (potassium voltage-gated channel subfamily D member 3)
- KCNK5 (potassium two pore domain channel subfamily K member 5)
- KNG1 (kininogen 1)
- KRT19P2 (keratin 19 pseudogene 2)
- KRT4 (keratin 4)
- KRT8P12 (keratin 8 pseudogene 12)
- L1CAM (L1 cell adhesion molecule)
- LAMB4 (laminin subunit beta 4)
- LINC00472 (long independently transcribed non-coding RNA 472)
- LRRC14 (leucine rich repeat containing 14)
- METTL4 (methyltransferase 4, N6-adenosine)
- MOG (myelin oligodendrocyte glycoprotein)
- MVB12B (multivesicular body subunit 12B)
- MYO1F (myosin IF)
- NALF2 (NALCN channel auxiliary factor 2)
- NOC2L (NOC2 like nucleolar associated transcriptional repressor)
- NRAS (NRAS proto-oncogene, GTPase)
- NRIP3 (nuclear receptor interacting protein 3)
- NRP2 (neuropilin 2)
- NUDT21 (nudix hydrolase 21)
- NUSAP1 (nucleolar and spindle associated protein 1)
- OXA1L (OXA1L mitochondrial inner membrane insertase)
- P2RY13 (purinergic receptor P2Y13)
- PCM1 (pericentriolar material 1)
- PIGV (phosphatidylinositol glycan anchor biosynthesis class V)
- PNMA2 (PNMA family member 2)
- PRDX6 (peroxiredoxin 6)
- RAC2 (Rac family small GTPase 2)
- RFX5 (regulatory factor X5)
- RPAP1 (RNA polymerase II associated protein 1)
- RRN3 (RNA polymerase I transcription factor RRN3)
- RUVBL1 (RuvB like AAA ATPase 1)
- SGF29 (SAGA complex associated factor 29)
- SH3BP5 (SH3 domain binding protein 5)
- SLC35A1 (solute carrier family 35 member A1)
- SNX11 (sorting nexin 11)
- TCEA2 (transcription elongation factor A2)
- TCERG1 (transcription elongation regulator 1)
- TEX264 (testis expressed 264, ER-phagy receptor)
- TMCO1 (transmembrane and coiled-coil domains 1)
- TRIO (trio Rho guanine nucleotide exchange factor)
- TUBB6 (tubulin beta 6 class V)
- ZNF10 (zinc finger protein 10)
- ZNF783 (zinc finger protein 783)
- ZNF79 (zinc finger protein 79)
- ZNHIT2 (zinc finger HIT-type containing 2)
- ZNHIT6 (zinc finger HIT-type containing 6)
